Gene list: BRD-K28296557_Akt inhibitor IV_VCAP_24.0_h_10.0_um
Species: Homo sapiens
Database: Harmonizome dataset LINCS L1000 CMAP Signatures of Differentially Expressed Genes for Small Molecules
Set type: small molecule perturbation
Association: gene-small molecule associations by differential expression of gene following small molecule perturbation
Measurement: gene expression by L1000 assay

Increased expression (129):
- CREB3L2 (cAMP responsive element binding protein 3 like 2)
- SLC3A2 (solute carrier family 3 member 2)
- PROM1 (prominin 1)
- MTHFD2 (methylenetetrahydrofolate dehydrogenase (NADP+ dependent) 2, methenyltetrahydrofolate cyclohydrolase)
- 1060P11.3
- CD36 (CD36 molecule (CD36 blood group))
- IGL (immunoglobulin lambda locus)
- GRB10 (growth factor receptor bound protein 10)
- CCPG1 (cell cycle progression 1)
- GPNMB (glycoprotein nmb)
- VEGFA (vascular endothelial growth factor A)
- SNHG32 (small nucleolar RNA host gene 32)
- HERPUD1 (homocysteine inducible ER protein with ubiquitin like domain 1)
- SCARB2 (scavenger receptor class B member 2)
- ISG20 (interferon stimulated exonuclease gene 20)
- PCK2 (phosphoenolpyruvate carboxykinase 2, mitochondrial)
- SARS1 (seryl-tRNA synthetase 1)
- RND3 (Rho family GTPase 3)
- NQO1 (NAD(P)H quinone dehydrogenase 1)
- AKR1C3 (aldo-keto reductase family 1 member C3)
- TSC22D3 (TSC22 domain family member 3)
- SERINC3 (serine incorporator 3)
- SPINK1 (serine peptidase inhibitor Kazal type 1)
- ATF3 (activating transcription factor 3)
- FBLN2 (fibulin 2)
- EIF4EBP1 (eukaryotic translation initiation factor 4E binding protein 1)
- PXDC1 (PX domain containing 1)
- CMAHP (cytidine monophospho-N-acetylneuraminic acid hydroxylase, pseudogene)
- ALDH2 (aldehyde dehydrogenase 2 family member)
- COL5A1 (collagen type V alpha 1 chain)
- NR3C1 (nuclear receptor subfamily 3 group C member 1)
- CA2 (carbonic anhydrase 2)
- SGK1 (serum/glucocorticoid regulated kinase 1)
- ANXA1 (annexin A1)
- AARS1 (alanyl-tRNA synthetase 1)
- NBPF10 (NBPF member 10)
- EPRS1 (glutamyl-prolyl-tRNA synthetase 1)
- IGFBP3 (insulin like growth factor binding protein 3)
- TNNC1 (troponin C1, slow skeletal and cardiac type)
- ARHGEF2 (Rho/Rac guanine nucleotide exchange factor 2)
- MAP1B (microtubule associated protein 1B)
- SLC38A1 (solute carrier family 38 member 1)
- PTGIS (prostaglandin I2 synthase)
- AKR1C1 (aldo-keto reductase family 1 member C1)
- ACTA1 (actin alpha 1, skeletal muscle)
- BTG1 (BTG anti-proliferation factor 1)
- PDE4DIP (phosphodiesterase 4D interacting protein)
- TMPRSS3 (transmembrane serine protease 3)
- NUPR1 (nuclear protein 1, transcriptional regulator)
- AKR1C2 (aldo-keto reductase family 1 member C2)
- TMEM45A (transmembrane protein 45A)
- MAGEA6 (MAGE family member A6)
- CLIC4 (CLIC family member 4)
- LAMP3 (lysosome associated membrane protein 3)
- KRT23 (keratin 23)
- GAS1 (growth arrest specific 1)
- PBX1 (PBX homeobox 1)
- AKR1B10 (aldo-keto reductase family 1 member B10)
- HSPA1A (heat shock protein family A (Hsp70) member 1A)
- MARS1 (methionyl-tRNA synthetase 1)
- KLF4 (KLF transcription factor 4)
- YARS1 (tyrosyl-tRNA synthetase 1)
- INHBE (inhibin subunit beta E)
- EPAS1 (endothelial PAS domain protein 1)
- CAMK2N1 (calcium/calmodulin dependent protein kinase II inhibitor 1)
- INHBB (inhibin subunit beta B)
- ID2 (inhibitor of DNA binding 2)
- MAP1LC3B (microtubule associated protein 1 light chain 3 beta)
- IGFBP5 (insulin like growth factor binding protein 5)
- DDIT4 (DNA damage inducible transcript 4)
- UGP2 (UDP-glucose pyrophosphorylase 2)
- FHL1 (four and a half LIM domains 1)
- ID1 (inhibitor of DNA binding 1)
- TGFA (transforming growth factor alpha)
- HEY1 (hes related family bHLH transcription factor with YRPW motif 1)
- HMOX1 (heme oxygenase 1)
- DDIT3 (DNA damage inducible transcript 3)
- FGG (fibrinogen gamma chain)
- CARS1 (cysteinyl-tRNA synthetase 1)
- NUCB2 (nucleobindin 2)
- NEBL (nebulette)
- IER5 (immediate early response 5)
- STC2 (stanniocalcin 2)
- CBS (cystathionine beta-synthase)
- MAGEA3 (MAGE family member A3)
- TCEA1 (transcription elongation factor A1)
- AIM2 (absent in melanoma 2)
- AMIGO2 (adhesion molecule with Ig like domain 2)
- CAPG (capping actin protein, gelsolin like)
- TNFRSF17 (TNF receptor superfamily member 17)
- TPM1 (tropomyosin 1)
- PLPP3 (phospholipid phosphatase 3)
- ATXN1 (ataxin 1)
- TF (transferrin)
- CEBPG (CCAAT enhancer binding protein gamma)
- MFAP5 (microfibril associated protein 5)
- PSAT1 (phosphoserine aminotransferase 1)
- TXNIP (thioredoxin interacting protein)
- JCHAIN (joining chain of multimeric IgA and IgM)
- SH3BGR (SH3 domain binding glutamate rich protein)
- WARS1 (tryptophanyl-tRNA synthetase 1)
- CEBPB (CCAAT enhancer binding protein beta)
- XIST (X inactive specific transcript)
- XPOT (exportin for tRNA)
- RCAN1 (regulator of calcineurin 1)
- PAWR (pro-apoptotic WT1 regulator)
- WIPI1 (WD repeat domain, phosphoinositide interacting 1)
- CPD (carboxypeptidase D)
- FEZ1 (fasciculation and elongation protein zeta 1)
- MUC5B (mucin 5B, oligomeric mucus/gel-forming)
- ID4 (inhibitor of DNA binding 4)
- GATA6 (GATA binding protein 6)
- NIBAN1 (niban apoptosis regulator 1)
- KRT17 (keratin 17)
- CDKN1A (cyclin dependent kinase inhibitor 1A)
- ALB (albumin)
- SLC7A11 (solute carrier family 7 member 11)
- COL5A2 (collagen type V alpha 2 chain)
- SLC2A10 (solute carrier family 2 member 10)
- OPTN (optineurin)
- FYN (FYN proto-oncogene, Src family tyrosine kinase)
- MICALL1 (MICAL like 1)
- LARP6 (La ribonucleoprotein 6, translational regulator)
- ADM (adrenomedullin)
- TOX3 (TOX high mobility group box family member 3)
- SULF1 (sulfatase 1)
- HSPA6 (heat shock protein family A (Hsp70) member 6)
- XBP1 (X-box binding protein 1)
- C5 (complement C5)

Decreased expression (99):
DNAJA1 FABP5 HMGCS1 HLA-DQB1 CALM1 DNAJC9 BOP1 TUBB4B DHCR7 SMS AHCY GINS1 STMN1 TXN NPY MCM2 FJX1 DHCR24 MRPL20 RRM2 TRIP13 QDPR MELK PPIF POLE3
PNP CDC45 KLK3 RALGDS SLIRP SCD LY6E INSIG1 CHEK2 MYC C1QBP MYCBP POLE2 DTL GPX1 EIF1AY PCCB BST2 HSD17B12 ACOT7 JPT2 KIF15 MRPL12 PFKL TUBB
SCARB1 CD47 LDLR EBP PCNA DDX3Y MRPS30 BEX1 STK39 UGCG IGF1R NEFH NCAPH FASN PLAT AMD1 POLR2L NPY1R F12 JPT1 SORD ATP6V0E2 HPRT1 TMEM164 ENDOD1
CKS2 KDM5D B3GNT1 TK1 NCAPD3 UBE2S ATP5MJ MSMO1 MCM5 LIG1 DHFR H2BC12 PAFAH1B3 NME1 SNRNP25 DCXR OLFM1 CD320 ABCC4 GINS2 FEN1 HOMER2 DHRS7 MCM4
